Organism: Homo sapiens
Source: Harmonizome dataset CM4AI KOLF21J CRISPRi Gene Perturbation Atlas
Set type: gene perturbation
Association: gene-gene perturbation associations by differential expression of gene A following perturbation of gene B
Measurement: gene expression by RNA-seq

Increased expression (204):
NYAP2, GJB3, AADACL3, CACNA1I, SSTR4, MFAP4, GIMAP4, CA6, BAAT, OR2AG2, AZGP1, NOD2, ASB15, SLC46A2, SPAM1, OR52A5, PRICKLE4, CABP4, CD163, PNMA5, MS4A15, SLC28A3, SLC28A2, HES2, NWD2,
RBP4, CD226, ICAM2, MAGEC3, IGF2BP2, ZNF396, ITIH2, HMX3, SP6, KCNE1, S100A1, OR5V1, GNRHR, OXT, MPL, TMC2, CYP27B1, SOX30, SPATA31F3, TMEM271, GPR35, CXCL13, RD3, C9orf43, CYP2C8,
NEURL3, OR1C1, PLAAT4, MINAR2, RNF227, ADAMTSL4-AS2, LIPT2-AS1, DEFB109B, SPMIP3, H2BK1, TMEM238L, HOATZ, TERB1, ASB4, HTR3B, DLK2, MAG, CHRD, C1orf87, SPATA31G1, ERAS, NRN1, COL19A1, ZNF285, CLIP4,
OR8D4, C10orf67, LRRC73, FMR1NB, PGLYRP4, CDSN, FAM186A, MC1R, AWAT1, UROC1, CFAP74, PRPH2, CEBPA, ZNF541, GP5, DDI1, LRTM2, C18orf63, CCNI2, OPRK1, C20orf144, ERICH6, ALDH3A1, SLC25A31, KCNK3,
NKX6-1, TMEM132D, CST1, CST9, CLRN1, ZNF750, TF, TAPBPL, ITGB3, VSTM1, PTPN20, SAMD5, EGR2, ISL2, AKR7A3, PAGE2, HKDC1, SLC47A2, TDRD10, TBC1D10C, FNDC9, FNDC1, MMP13, CCNA1, ACKR3,
AMER3, GH1, SFTA2, CD8A, DMRTC1, SLC17A6, SLC36A2, TMEM156, XCR1, PADI3, LRRC23, ITGAL, SUN3, WNT10A, ZMYND12, IL26, MORC1, ZMYND10, KCNA2, TFAP2A, SERPINB8, RORC, SUMO4, PCSK1, KBTBD4,
NUSAP1, TECPR2, YPEL5, CBR4, PLPP5, SACK1H, IST1, ASB18, ADGRE2, NFIB, ENTREP1, ATAD1, MAP9, GCC1, ANO4, GPR68, ZFP28, ACSM1, NSG1, ANKRD35, PAXBP1, KLHL5, IQCC, ACP4, PXYLP1,
UBE2D4, GPR22, SEMG1, ITGB1BP1, TMEM177, JRKL, CDK16, ACAD10, SVBP, ZNF135, ACACB, ARHGEF16, ALKAL2, BRAF, ELMOD1, EPN3, SNPH, CFAP95, NGB, ABITRAM, NEDD9, DDAH2, PFKFB2, TSHZ2, ZNF324,
GABRB3, NFIA, DPH3, RUNX1T1

Decreased expression (88):
FYB2, CACNA1F, LIN37, SLC30A3, TRPV3, ATXN7L2, GSTT2, BTBD19, CHTF8, LKAAEAR1, DNAH1, ADRA1A, COL20A1, AKAP3, CPHXL, RPL28, SLC22A8, C4orf50, COX8C, ARMC12, MPPED1, CNTFR, CCR6, TMIE, LOC124902694,
CYP3A43, NTSR1, CBX8, SCARF1, ADGRD1, CLUL1, GPRC6A, SHANK1, GSDMA, APOL6, CCDC177, MAN2B2, RPS16, SAMD14, SERPINB6, RUMY1, PANK1, HSPD1, CCDC150, DDX3X, COX7C, PIF1, NUB1, COQ4, VRK2,
CHML, DRAP1, H2AC20, EXTL2, TMEM127, UQCRB, GMPPA, RAD23A, IL32, BMP8B, CSF1, JHY, ARFIP2, C16orf54, RNF168, DIAPH3, DYRK3, BLOC1S3, USP35, TUBA1B, ADGRG5, CCNE2, CISD1, RPS6KA5, MRPS18B,
KRT18, CCT7, B4GALT7, CHAMP1, LAT2, RPL24, SRI, ZNF426, FOXRED1, ERP29, SLC16A12, RHOQ, PSMB3

Set: PCSK7
proprotein convertase subtilisin/kexin type 7. This gene encodes a member of the subtilisin-like proprotein convertase family, which includes proteases that process protein and peptide precursors trafficking through regulated or constitutive branches of the secretory pathway. It encodes a type 1 membrane bound protease that is expressed in many tissues, including neuroendocrine, liver, gut, and brain. The encoded protein undergoes an initial autocatalytic processing event in the ER and then sorts to the trans-Golgi network through endosomes where a second autocatalytic event takes place and the catalytic activity is acquired. This gene encodes one of the seven basic amino acid-specific members which cleave their substrates at single or paired basic residues. It can process proalbumin and is thought to be responsible for the activation of HIV envelope glycoproteins gp160 and gp140. This gene has been implicated in the transcriptional regulation of housekeeping genes and plays a role in the regulation of iron metabolism. A t(11;14)(q23;q32) chromosome translocation associated with B-cell lymphoma occurs between this gene and its inverted counterpart. [provided by RefSeq, Feb 2014] (NCBI Entrez Gene Database, 9159)
